Kitl stimulation mouse GSE35332 sample 2389
Mus musculus, Enrichr library Gene Perturbations from GEO

Study: GSE35332
Set type: genes differentially expressed after knockdown, knockout, mutation or overexpression of the named gene
Resource: http://www.ncbi.nlm.nih.gov/geo/

Up-regulated or higher (297):
AU020206 Gm10269 Zfp217 Pdgfa Rpl17 Rpl22 Cfp Arpc3 Chp1 Vegfc Smco4 Snap23 Ppip5k2 Dusp4 Fcgr3 Capg Psmd8 Lyl1 Tmem71 Mcpt2 5830411K21RIK Lrp12 Rpl34 Pilrb1 Vat1
Vdac2 Pink1 Ralb Ctsd Rnase6 Reep5 Gng12 Eif3f Lgals1 Pfkp Osbpl5 Tmeff2 Itpripl2 Brk1 Arap3 Lrrfip1 Akr1c12 H2-T23 Trim34a Scarb1 Crip1 Selplg Eif1b S100a11 Itprid2
Mid1ip1 Rpl32 Ccl7 Lgals3 C130098B18Rik Coro7 Gm14419 Sfxn3 Plgrkt Tecpr1 Tcn2 Slc6a6 Nt5c3 Ogt 5830456J23Rik Rtraf Ackr4 Prickle3 Ywhaq Slc45a3 Evi5 Scd1 Igbp1 Tpsg1 Ankrd50
Edf1 D10Ertd709e Wdfy2 Eif3e Tmem98 Mamdc2 Runx2 AI467606 Cd33 Btf3 Gdi2 Idh1 Dnah7b Il27ra Ccr1 Use1 Dhcr7 A730089K16Rik Pisd-ps1 Msmo1 Nabp1 Tspan4 Rgs10 Tprg1l Snx17
Aqp9 Klra2 Uqcrh Rgs18 Mrps6 Asnsd1 Cept1 Serpinb6a A630081D01Rik Prkab1 Nrp1 S100a13 Sgpl1 Sytl2 Fblim1 Rnf145 Ptpn18 Actg1 Pam16 Dennd5a Rell1 BC028528 Eif3k Scd2 Myadm
Pros1 S100a10 Cd200r4 Cstb Gabarap Hdc Gbp10 Adam9 Kcne3 Dnase1l1 Rpl36 B4galt5 Pira1 Btk Dbi Ccl3 Slc25a4 Cox7a2l Osbpl8 Slit2 Arl6ip5 Gm5805 Pxdc1 Anxa1 Tmem40
Cd276 Pold4 Crebrf Tpp1 Pirb Nceh1 S100a4 Adgre5 Slc9a6 Cox4i1 Pgr Stap1 LOC100044627 Slc41a2 Mospd2 Rab33b Eif4b Man1a Atp5pb Gpi1 AI120166 Crtap Serpina3g Pmaip1 Gyg1
Efnb2 Lxn Cd55 Nampt Rbp1 Sh3bgrl Ccnd2 Sord Usp22 Naca Rab32 Sat1 Rpl19 Hhex Pin4 Tmbim6 Tle5 Cd81 P2ry14 Styk1 Otulinl Grn Cd48 Plaat3 Enc1
Ccl2 Ptprg Cyth4 Rasa3 Gch1 Idi1 Arhgap9 Tyrobp Pisd-ps3 Gask1b Fau Fcgr2b Tm6sf1 Cnn2 Npm1 Rprm Resf1 H2bc4 Nemp2 Ypel3 Gm6402 Comt Plau Rgs19 Mab21l1
Zfas1 Nhsl1 Usf3 Bfsp2 1110038B12Rik Sdf2 Lmo2 Eef1d A130088B03Rik Txndc17 Hmga1b Ago4 Gm3150 AI593442 Gm6788 B930012P20Rik Rab31 Bnip3 Rab19 Neat1 Itga6 Pea15a Scamp2 Vim Ndufa6
Msn Cmtm7 Ppp1r18 Vwa5a Mrgprb1 Ncbp2as2 Leprot Dhrs3 S100a6 9530053H05Rik Hmgcs1 Tnfaip8l2 Arhgap20 Gltp Slc66a3 Spn Vamp4 Rpl6 Mcpt4 Acat2 Hexa Lpxn Ahnak2 Slfn2 Lratd2
Dip2b C3ar1 Ddc Paip2 Socs2 Cd200r3 Iqgap1 Ccm2 Psenen Sgk1 Atp5f1d Eef2 Abcg1 Slpi Ptpn2 Cbr1 Pira2 Akr1c13 Pcmtd2 Anpep Cd200r1 Asah1

Down-regulated or lower (303):
Ucp2, Rnf125, Neb, Gcsam, Klk8, Smim3, Tent5c, E430024C06RIK, Slc6a12, Itgb3, Sh3bgrl3, Hsp90b1, 2700079J08Rik, Zfp36, Cd69, Gadd45g, Gm16374, Errfi1, Yod1, Sec24d, Cks2, Pim3, Rpn2, Tnfaip8, Npl,
3930401B19Rik, Klf2, Aplp2, Ptgs1, Calr, Rrm2, Mgst2, Fut8, Stmn1, Osgin1, H2az1, AU015263, Itgb7, Tmem176a, GM3601, Sdf2l1, Ackr1, Gpr176, Hectd1, Arrdc3, Sult1a1, Tdg, Srsf6, Sema4d, Snhg1,
Cytip, Gimap9, Avil, Prc1, Jun, Anp32e, Aqp8, Ffar2, Rpl22l1, Wdr6, Snap47, Hck, Osm, Slc6a13, Ly6c1, D18ERTD232E, 9530029O12Rik, Ubl5, Frmd4a, Tek, Ypel2, Trim56, Phlda1, Aim2, Ier2,
Egr1, Mrps18c, Id2, Ctla2b, Syn2, Rapsn, Slc16a6, Slc3a2, Ahrr, Timm23, Glipr1, Csrnp1, Bcl2, Ppp1cc, Ddit4, Cd96, Ubb-ps, Tent5a, Fbxo9, Whr1, Srsf5, Clint1, Dusp1, Edem3, Plac8,
Tmem273, Tmem154, Cnpy4, AI845619, Cep85, Mcm4, Tuba1b, Mns1, Fam107b, Creb3l1, Gnl3, Klf9, Hdac6, Itga2b, Ccnl1, Gp5, D17H6S56E-5, LOC100504128, Snhg8, Anxa5, Fkbp5, Hey2, Trgv4, Ptpn22, Ppib,
Gm2710, Eomes, Slc35b1, Rmdn3, Mpp4, Plxdc2, Manf, Ifitm1, Nfkbiz, Pdzk1ip1, Slc2a1, LHFP, Slc25a44, Gimap3, Tmem158, Nfkb1, Cntnap2, Ero1a, 2810427A07Rik, Poln, Nmb, Lyn, Nap1l1, Creg1, Ank,
Lpar6, Tiparp, H2-Oa, Hbb-b1, Pgam1, Spink2, Gda, Rpl41, Lif, Hsp90ab1, Calca, Tmem176b, Hmgn1, Cnbp, Fam3c, 2810001A02Rik, Crlf2, Cct6a, Slc30a2, Irs2, Stk24, Fkbp2, Cks1b, Uba52, Gmpr,
Mcl1, Pla2g7, Bzw1, Iqgap2, Snord47, 4833403J16Rik, Pkig, St3gal5, Birc3, Hnrnpa3, Txnip, P2rx7, Anapc15, Junb, Glul, Amd1, Mt2, Cd24a, Egr2, Gm19579, Tmed9, Ecm1, Spcs3, Ifrd1, Fabp5,
Irag1, Otop1, Asphd2, Timp3, Angpt1, Sema4a, Hmgn2-ps1, Lyz1, Gpm6a, Prnp, Med12l, Irf2bp2, Ifitm3, Ccl6, Mki67, Arl5b, Mvb12b, Hs3st1, Per1, Dusp5, Bank1, Chsy1, Klf10, Cdkn1a, Tubb2a,
Hmgb2, Nrgn, Apobec3, 2310035P21Rik, Ly6e, Ivd, Havcr2, Ddost, Zfp36l2, Rbl2, Smap2, Cx3cr1, P4hb, Ubc, Upf1, Rgs1, Pik3ip1, P4ha1, Tsc22d3, Runx1t1, Il2rg, Zfand5, Mcpt8, Chaserr, Ccn3,
Ptma, Ppp1r15a, Cyb5a, Impact, Hspa5, Cdh2, Sephs2, Stk17b, Ube2c, Muc13, Zpr1, Tph1, Cyp4a12a, Spink4, Klf13, Tuba1c, Dnajb1, Gm11847, Lyz2, Nqo1, Kctd20, Tuba4a, F13a1, Smpx, Iqsec3,
Tbc1d8, Epm2aip1, Nrn1, Sub1, Trgv3, Il2ra, H2ac23, Dek, Hccs, Btg1, Rora, Fos, Pebp1, Gm4076, Gimap8, 1200015M12Rik, Mt1, Cst7, Baz1a, Cmas, Cpe, Birc5, Pttg1ip, Sh3kbp1, H3f3b,
Slc7a8, Pcna, Mat2a
